Organism: Homo sapiens
Source: Harmonizome dataset LINCS L1000 CMAP CRISPR Knockout Consensus Signatures
Set type: gene perturbation
Association: gene-gene associations by differential expression of gene A following perturbation of gene B
Measurement: gene expression by L1000 assay

Increased expression (249):
XIC, KYNU, AKR1C3, HS2ST1, SSBP2, TGFBI, PLK1, IGFBP1, SLC1A1, STXBP2, NUDT9, MAGEA3, TLR4, KMO, PLOD2, H2BC12, STAT3, SERPINA3, PRAME, CYP1B1, BAG2, APOBEC3A, CLEC2B, RAB9A, H2AC6,
AMDHD2, GBP2, NVL, AKR1C2, TSC22D1, MAGEA12, CD52, FGG, PLIN3, TYMP, NRGN, IFI44, MRPS30, STEAP1, CYBC1, PFKP, ATP6V1D, FGB, SNAP23, PRDX1, ETNK1, IGF2BP3, TCL1A, FN1, APOD,
CNPY3, HSPA6, SMC1A, ADGRE1, CCR7, HSPA1A, SSX1, NQO1, SH3GLB1, MS4A1, RRAGA, EGLN1, USP3, CXCL8, TM4SF1, CD14, WIF1, RIN2, ADM, AK4, POLDIP2, AKR1C1, BCHE, UBE2E3, DUSP2,
MAGEA1, SRC, TIMP4, PRF1, PAX5, RIOK3, SNX10, SAT1, GLA, USP15, PDLIM1, RAB20, SPP1, GLRX, DAPK1, BCAT1, ARPP19, IFI44L, BSG, TDO2, ISG20, MT2A, MT1H, ELOVL5, CX3CR1,
HOXB6, POSTN, ZNF226, KLHDC2, SELENOF, EGR1, CD36, SLC7A7, NCF2, PLPPR1, PDCD10, MAOA, PFN2, SCG5, HNMT, H1-2, MT1HL1, EVI2A, ACSL4, GCLM, ATP5F1C, TNFSF10, MT1E, CTH, DR1,
AP1S2, PTGER3, RAP1A, NXT2, SLC12A8, CCL20, CXCL10, SAR1B, GPR88, FTH1, AKAP7, IFI30, VAPA, PGC, SMARCA1, BPGM, TENM1, CREM, RGS13, NMB, FMO5, GTF2B, DLEU1, MYRF, TMEM126B,
CTSC, CDC20, UBE2D1, PPBP, LIMS1, SAP30, AIM2, CDK7, UBE2E1, IL2RB, INPP1, HMOX1, MRPL22, BST2, PRSS21, CHKB, PIR, UBE2B, MYC, COL4A5, EIF3H, MT1G, YBX3, SLC25A16, TRPS1,
RPS6KA3, CD19, TM4SF4, MAP3K7CL, GNLY, PLIN2, PIP, STXBP3, GPC3, ARHGAP12, ANXA5, GDI2, ENC1, MAGEA4, EMC3, COL4A6, IL11, GOLM1, ZFP36L1, NT5C3A, CDC123, CD163, MGAT4A, MAGEB2, OASL,
MT1X, SLC2A6, RCBTB1, SLC7A11, H2AC8, MYO1C, SULT1C2, ISG15, BACH1, EGR2, GPRC5A, CMC2, SYNM, AQP9, DUSP14, HOXB2, SIX2, GZMH, NGLY1, IER5, TMEM100, RABGGTB, EIF1AX, CHST2, TCIM,
TGFBR3, ABI1, ITGAL, ITGB3BP, PPP1CA, CD79B, FZD5, LCP1, OSBPL8, GSTO1, CHST7, CD55, MBD2, PLOD1, MYBPC1, IL32, TRIM13, AKAP13, CCR1, ALDH1A3, RP2, PSMB8, C1QL1, CRIPT

Decreased expression (250):
RPS4Y1, CXCL12, EIF1AY, KDM5D, OLFM4, TACSTD2, CDH1, HERPUD1, FIS1, LOXL1, HLA-DQA1, EIF5A, CEACAM5, IGFBP5, ADD3, MAT2A, KRT19, JCHAIN, C1R, SPARC, CEACAM6, RNF167, MMP12, SLC5A6, DKK3,
S100P, COL14A1, TCN1, CXCL14, DDX3Y, SPRY2, PI3, SDC1, TAGLN, DCN, FXYD3, AOC1, ADIRF, GAS6, MMP9, FBLN5, KAZN, HTRA1, RGS5, AUTS2, THBS2, TFF3, CLIC5, BHLHE41, SPINT2,
RRS1, ANK2, C1S, PADI2, BMP7, DNASE1L3, PLK2, TFF1, ZSCAN18, CTSD, MARCKS, TXLNA, ID1, BEX4, RPS6KA2, TIMP3, CD200, ACAT2, NPIPB3, GALNT3, CAPG, ELN, AKAP8, MXRA5, TRIM29,
CASP2, DHCR24, SCD, MGP, ESRP1, PDIA3, COLEC11, DACH1, FBLN1, CDKN1B, LCN2, THY1, FRZB, KRT6A, KRT13, GPX3, PKIA, GPNMB, ASPN, AEBP1, KLF5, EDN1, CELSR2, KRCC1, HNRNPA3,
PTCH1, BEX1, RECK, MSMO1, FAM171A1, LUM, ANXA6, ERLIN2, ACKR3, GET1, TSPAN7, FOSB, ACTA2, FBLN2, IGFBP2, FGFR3, S100A14, S100A7, CPE, ADGRG6, NRN1, DLK1, CLCA1, BPI, FST,
PEBP1, BEX3, ROCK2, NDRG2, LHFPL6, MFAP4, CTSG, KRT6B, BAMBI, WEE1, BAX, BTF3P11, FCGBP, PODXL, FSTL1, ATP2A2, SELENOP, BCL11A, PGBD5, MEF2C, PDGFRB, ADAMTS1, GREM1, SLC2A10, KRT5,
TOR1A, PDLIM2, PTGER4, KRT23, CEMIP, MFAP5, RAB25, NEO1, MAP7, ZW10, RBBP4, DPYSL2, WFDC1, SCNN1A, TADA2A, SFRP4, ZDHHC11, EFNB2, AREG, USP9Y, CCNA2, GALNT6, PRELP, KHK, LAMA2,
L1CAM, GOLGA8H, TMEM176A, JAG1, UGCG, CCP110, COBL, PRKDC, ITM2C, EMP2, BRCA1, RNASE3, ATRAID, KLK10, LGR5, TLE4, ASAP2, PDGFRA, JAM3, ZFP36L2, LRRC15, PLLP, ECM1, COQ8A, TSPYL5,
DIAPH2, ZBTB18, MST1, NR2F2, SQLE, SPINT1, HMGCR, CRISP3, CALML3, ZNF264, SPINK4, PLS3, PAN2, ZG16, PTPRD, ACOT7, CLEC11A, PLAU, LYPD3, RAB5B, KLK8, ASCL1, LTBP2, DEFA4, PLAGL1,
ID4, MXRA8, GNA11, NTS, SSR4, PTGIS, ALDOB, DAXX, FBXO21, TNFSF13, TMEM176B, FOS, GNAS, MAB21L2, SNCA, NTRK2, ATP8B1, FMO2, SELENBP1, DPYSL3, ATP5F1D, QPRT, PLEKHA5, NMRK1, PLXNA2

Gene list: MPIG6B
megakaryocyte and platelet inhibitory receptor G6b (NCBI Entrez Gene Database, 80739)
Link: https://ncbi.nlm.nih.gov/gene/80739
